# CPC006 HCC15 6H-ingenol 3, 20-dibenzoate-10.0

Organism: Homo sapiens
Source: Enrichr library LINCS L1000 Chem Pert
Set type: genes differentially expressed after treatment with a drug or compound
Resource: https://clue.io/

Up-regulated or higher (120):
- ABHD6 (abhydrolase domain containing 6, acylglycerol lipase)
- ACO1 (aconitase 1)
- AGO2 (argonaute RISC catalytic component 2)
- AKR1B1 (aldo-keto reductase family 1 member B)
- AKR1C3 (aldo-keto reductase family 1 member C3)
- ALDH18A1 (aldehyde dehydrogenase 18 family member A1)
- ALOX5AP (arachidonate 5-lipoxygenase activating protein)
- ANGEL2 (angel homolog 2)
- ANXA11 (annexin A11)
- AOX1 (aldehyde oxidase 1)
- APOE (apolipoprotein E)
- AQP1 (aquaporin 1 (Colton blood group))
- ARHGAP33 (Rho GTPase activating protein 33)
- ARHGAP35 (Rho GTPase activating protein 35)
- ARHGEF3 (Rho guanine nucleotide exchange factor 3)
- ARID5B (AT-rich interaction domain 5B)
- ARIH1 (ariadne RBR E3 ubiquitin protein ligase 1)
- ARL4A (ARF like GTPase 4A)
- ARL6IP4 (ARF like GTPase 6 interacting protein 4)
- ATP11A (ATPase phospholipid transporting 11A)
- ATP5F1D (ATP synthase F1 subunit delta)
- ATXN10 (ataxin 10)
- AURKA (aurora kinase A)
- AZIN1 (antizyme inhibitor 1)
- B4GALT4 (beta-1,4-galactosyltransferase 4)
- BHLHE40 (basic helix-loop-helix family member e40)
- BMP10 (bone morphogenetic protein 10)
- BMP7 (bone morphogenetic protein 7)
- C1orf115 (chromosome 1 open reading frame 115)
- CARMIL1 (capping protein regulator and myosin 1 linker 1)
- CCDC30 (coiled-coil domain containing 30)
- CCL5 (C-C motif chemokine ligand 5)
- CCR9 (C-C motif chemokine receptor 9)
- CDH3 (cadherin 3)
- CEP72 (centrosomal protein 72)
- CEP85 (centrosomal protein 85)
- CERS4 (ceramide synthase 4)
- CLDN7 (claudin 7)
- COMMD4 (COMM domain containing 4)
- CTBP2 (C-terminal binding protein 2)
- CUL4B (cullin 4B)
- CUL5 (cullin 5)
- CYP51A1 (cytochrome P450 family 51 subfamily A member 1)
- DBH (dopamine beta-hydroxylase)
- DCTD (dCMP deaminase)
- DHRS7 (dehydrogenase/reductase 7)
- DMWD (DM1 locus, WD repeat containing)
- EHD1 (EH domain containing 1)
- EHMT1 (euchromatic histone lysine methyltransferase 1)
- EIF4E (eukaryotic translation initiation factor 4E)
- EIF4E2 (eukaryotic translation initiation factor 4E family member 2)
- ELAVL2 (ELAV like RNA binding protein 2)
- EN1 (engrailed homeobox 1)
- ENC1 (ectodermal-neural cortex 1)
- EPB41L3 (erythrocyte membrane protein band 4.1 like 3)
- EPOR (erythropoietin receptor)
- ERG (ETS transcription factor ERG)
- EZH2 (enhancer of zeste 2 polycomb repressive complex 2 subunit)
- FBXL12 (F-box and leucine rich repeat protein 12)
- GAPDH (glyceraldehyde-3-phosphate dehydrogenase)
- GPR22 (G protein-coupled receptor 22)
- GTF2H2B (general transcription factor IIH subunit 2B (pseudogene))
- GYS1 (glycogen synthase 1)
- HEMK1 (HemK methyltransferase 1, mitochondrial release factors N(5)-glutamine)
- HMG20B (high mobility group 20B)
- HMX1 (H6 family homeobox 1)
- HNRNPAB (heterogeneous nuclear ribonucleoprotein A/B)
- HTR5A (5-hydroxytryptamine receptor 5A)
- IL15 (interleukin 15)
- IPO5 (importin 5)
- IPO9 (importin 9)
- JAK3 (Janus kinase 3)
- JPT2 (Jupiter microtubule associated homolog 2)
- KCND3 (potassium voltage-gated channel subfamily D member 3)
- KCNQ2 (potassium voltage-gated channel subfamily Q member 2)
- KDM3A (lysine demethylase 3A)
- KIF2C (kinesin family member 2C)
- LAP3 (leucine aminopeptidase 3)
- LHCGR (luteinizing hormone/choriogonadotropin receptor)
- LIMCH1 (LIM and calponin homology domains 1)
- LOC100508797
- LOXL3 (lysyl oxidase like 3)
- MAPRE3 (microtubule associated protein RP/EB family member 3)
- MLN (motilin)
- MOG (myelin oligodendrocyte glycoprotein)
- MRPL20 (mitochondrial ribosomal protein L20)
- NOP14-AS1 (NOP14 antisense RNA 1)
- NPR1 (natriuretic peptide receptor 1)
- NPRL3 (NPR3 like, GATOR1 complex subunit)
- OR7A5 (olfactory receptor family 7 subfamily A member 5)
- P2RY13 (purinergic receptor P2Y13)
- PGGT1B (protein geranylgeranyltransferase type I subunit beta)
- PHKB (phosphorylase kinase regulatory subunit beta)
- PPFIBP2 (PPFIB scaffold protein 2)
- PPIA (peptidylprolyl isomerase A)
- PRPF18 (pre-mRNA processing factor 18)
- PTMA (prothymosin alpha)
- PYY (peptide YY)
- RAC2 (Rac family small GTPase 2)
- RAP1GAP (RAP1 GTPase activating protein)
- RTN3 (reticulon 3)
- SH3BP5 (SH3 domain binding protein 5)
- SIGLEC8 (sialic acid binding Ig like lectin 8)
- SLC14A2 (solute carrier family 14 member 2)
- SPICE1 (spindle and centriole associated protein 1)
- SPIDR (scaffold protein involved in DNA repair)
- SYK (spleen associated tyrosine kinase)
- TALDO1 (transaldolase 1)
- TANC2 (tetratricopeptide repeat, ankyrin repeat and coiled-coil containing 2)
- TBC1D1 (TBC1 domain family member 1)
- TGM1 (transglutaminase 1)
- TP53 (tumor protein p53)
- TPI1 (triosephosphate isomerase 1)
- UBR7 (ubiquitin protein ligase E3 component n-recognin 7)
- XBP1 (X-box binding protein 1)
- XRCC4 (X-ray repair cross complementing 4)
- ZNF768 (zinc finger protein 768)
- ZWINT (ZW10 interacting kinetochore protein)
- ZXDB (zinc finger X-linked duplicated B)
- ZXDC (ZXD family zinc finger C)

Down-regulated or lower (46):
- ABCC6 (ATP binding cassette subfamily C member 6)
- ABCC8 (ATP binding cassette subfamily C member 8)
- ACOX1 (acyl-CoA oxidase 1)
- ANO3 (anoctamin 3)
- ARHGAP25 (Rho GTPase activating protein 25)
- ATXN7L1 (ataxin 7 like 1)
- BABAM2 (BRISC and BRCA1 A complex member 2)
- BEX4 (brain expressed X-linked 4)
- CAPRIN2 (caprin family member 2)
- CASP10 (caspase 10)
- CCDC33 (coiled-coil domain containing 33)
- CCDC40 (coiled-coil domain 40 molecular ruler complex subunit)
- CHIC2 (cysteine rich hydrophobic domain 2)
- CIB2 (calcium and integrin binding family member 2)
- CLCN7 (Cl-/H+ antiporter 7)
- COL8A1 (collagen type VIII alpha 1 chain)
- CUL4B (cullin 4B)
- CYTH2 (cytohesin 2)
- DCP1A (decapping mRNA 1A)
- DCPS (decapping enzyme, scavenger)
- DHRS2 (dehydrogenase/reductase 2)
- DNAJC4 (DnaJ heat shock protein family (Hsp40) member C4)
- DPY19L2P2 (DPY19L2 pseudogene 2)
- FERMT2 (FERM domain containing kindlin 2)
- GAR1 (GAR1 ribonucleoprotein)
- GP9 (glycoprotein IX platelet)
- GREM2 (gremlin 2, DAN family BMP antagonist)
- GTF2E2 (general transcription factor IIE subunit 2)
- GUCY1B1 (guanylate cyclase 1 soluble subunit beta 1)
- HADHA (hydroxyacyl-CoA dehydrogenase trifunctional multienzyme complex subunit alpha)
- HCG4B (HLA complex group 4B)
- HNRNPL (heterogeneous nuclear ribonucleoprotein L)
- HPCAL4 (hippocalcin like 4)
- LPAR2 (lysophosphatidic acid receptor 2)
- NALF2 (NALCN channel auxiliary factor 2)
- NRP1 (neuropilin 1)
- OXCT1 (3-oxoacid CoA-transferase 1)
- PKIG (cAMP-dependent protein kinase inhibitor gamma)
- PLCB3 (phospholipase C beta 3)
- RETREG2 (reticulophagy regulator family member 2)
- TIPARP (TCDD inducible poly(ADP-ribose) polymerase)
- UTP25 (UTP25 small subunit processome component)
- ZNF232 (zinc finger protein 232)
- ZNHIT6 (zinc finger HIT-type containing 6)
- ZSCAN18 (zinc finger and SCAN domain containing 18)
- ZSCAN2 (zinc finger and SCAN domain containing 2)
